Organism: Mus musculus
Source: LncRNA2Target, expression changes after lncRNA knockdown or overexpression

Genes that go up (5):
Zfp469 Spta1 Shisa3 Mafb Dmrt1

Experiment: linc1421 experiment 104
